# LSS

Organism: Homo sapiens
Source: Harmonizome dataset CM4AI KOLF21J CRISPRi Gene Perturbation Atlas
Set type: gene perturbation
Association: gene-gene perturbation associations by differential expression of gene A following perturbation of gene B
Measurement: gene expression by RNA-seq

lanosterol synthase (2,3-oxidosqualene-lanosterol cyclase). The protein encoded by this gene catalyzes the conversion of (S)-2,3 oxidosqualene to lanosterol. The encoded protein is a member of the terpene cyclase/mutase family and catalyzes the first step in the biosynthesis of cholesterol, steroid hormones, and vitamin D. Alternative splicing results in multiple transcript variants encoding different isoforms.[provided by RefSeq, Feb 2009] (NCBI Entrez Gene Database, 4047)

Increased expression (301):
HMGCS1, SQLE, CYP51A1, EPHA10, HTR3A, HTR1A, SH2D7, SLC14A1, VDR, SCUBE2, ELOVL6, SPIB, SLC22A24, SLC16A6, FGFBP3, HMGCR, PDCL2, FNDC8, TNR, ZSWIM8, CNBD2, HCN2, SCD, ACKR3, CUTA,
TRIM58, ACTG2, SFN, NFIB, TEDC1, FAM229A, C22orf31, ITPRID1, SUSD3, AGA-DT, RDH16, EVI2B, FCER1G, ERVV-2, MYH7B, CADPS2, MSMO1, FAM3D, PARP3, PRB2, ATP8B4, ZNF280D, RP1L1, ROBO4, IFI6,
AGTR1, CX3CR1, TMEM229B, EMC10, GUCA1B, PLK5, OAS1, HIPK4, P2RY8, BBIP1, TMEM97, ADIG, FBXW8, USP50, GRIA2, RGPD1, RSPO3, VSTM2L, LMO3, TKTL1, UCP3, FETUB, FDPS, FOLR2, MBD3L3,
BMP8B, DRICH1, SNAP25, KNG1, OR52A5, GSG1, SUSD2, GHRL, TXNDC8, MGAM2, OR2A42, GFRA3, PON1, MFAP5, SEC23B, TNFAIP8L2-SCNM1, LOC114841035, EPOP, SQOR, NECTIN4, MACO1, TMOD4, LAT, PNLIPRP2, UBN1,
CYP2C9, MYZAP, UGT1A10, VDAC2, CKM, PCNX4, CARMIL3, TAMALIN, TEKTL1, FAM240C, CSP2, LOC124903233, CFAP73, GSG1L2, MUCL3, DHFR2, DEUP1, CHCT1, ERFE, FLACC1, CCDC187, DOK7, XKR3, C15orf62, TFEB,
TLR7, ZNF577, S1PR1, CYP3A4, ARHGAP9, GOLGA6L4, CD48, AGT, GAPDHS, THPO, AKR1D1, DHCR24, GZMM, ESR1, KCNT1, CLEC6A, STAC3, NDP, CCDC42, CNTN5, FGFBP1, PGRMC1, VCX3B, MRPL37, SBSN,
TAGLN2, PIWIL4, WDPCP, SNX22, DYDC1, TRIM55, APBB3, MIEN1, TEKT3, RNF225, LRRK2, SFRP4, FDFT1, TRAPPC9, CHIT1, LRP8, SLCO2B1, CTXN2, USP35, ALDH3B1, MAMLD1, PHYHIP, BTNL9, ESYT2, SPATA31E1,
CTAGE9, DCLK2, ZNF783, C3orf18, OR1M1, WFDC1, TDRD10, SERINC5, CPA2, HUS1B, CFAP61, UPK1A, RNF207, RIN1, SERPINB6, KCNA5, OTP, ARHGAP40, TM4SF19, ACSS1, ACSS2, CLEC18A, CXorf58, TEX26, LIF,
ZNF835, EVI2A, ACTN1, ERVV-1, TP63, PRH2, EMB, CA5B, CHIC1, BCL2L10, CLEC4A, CSDC2, SH2D1B, DCT, GCGR, CYP2D6, LGALS12, SLA, EBP, OPRK1, TGM4, IFITM10, URGCP, UBIAD1, HHIPL2,
SDSL, PANO1, SMG9, CLNK, GPRASP1, GHRH, ATP6V0C, NAT16, DNAJB7, SGSH, GREM1, LY6G5C, PADI2, POU5F2, HEPACAM, PGM1, GRAPL, TFDP2, SLIT2, LDAH, SYTL3, CPZ, CCDC158, OIT3, GNA15,
MYL7, KCNK2, REM2, SPHK1, TMEM200C, TMEM139, PKLR, PLGLB2, FARSB, RNASEL, EMCN, NAP1L5, ZNF804B, NMUR2, NAV2, ZMYND12, MFSD6L, DNAH12, YWHAH, ARHGEF9, DENND4A, TRAPPC8, ARNT, UAP1, DNPEP,
UBR1, ACSL4, TUBGCP6, SH3BP4, C1RL, ARRB1, TATDN3, PTPRE, AEBP2, TMEM9, BLVRB, PIK3C3, DNASE2, VASP, SLC25A21, LRRC8D, GAB1, MCM9, PKIB, RAB17, TRAF3, AIFM1, GTF2F2, TRNT1, SNRPF,
ANAPC4

Decreased expression (140):
- UFSP1 (UFM1 specific peptidase 1)
- L3HYPDH (trans-L-3-hydroxyproline dehydratase)
- SKIDA1 (SKI/DACH domain containing 1)
- HYKK (hydroxylysine kinase)
- PRIM2 (DNA primase subunit 2)
- PITPNM1 (phosphatidylinositol transfer protein membrane associated 1)
- C11orf98 (chromosome 11 open reading frame 98)
- SOAT1 (sterol O-acyltransferase 1)
- FRMPD3 (FERM and PDZ domain containing 3)
- DYNLT5 (dynein light chain Tctex-type family member 5)
- SLC12A1 (solute carrier family 12 member 1)
- CHN1 (chimerin 1)
- LRRC4 (leucine rich repeat containing 4)
- HSPB8 (heat shock protein family B (small) member 8)
- OTOG (otogelin)
- SLC35F2 (solute carrier family 35 member F2)
- RANBP1 (RAN binding protein 1)
- MSC (musculin)
- ARHGAP11B (Rho GTPase activating protein 11B)
- ZNF230 (zinc finger protein 230)
- WDR33 (WD repeat domain 33)
- TLE2 (TLE family member 2, transcriptional corepressor)
- PROKR2 (prokineticin receptor 2)
- ZNF23 (zinc finger protein 23)
- ZNF233 (zinc finger protein 233)
- DDX43 (DEAD-box helicase 43)
- SLC15A2 (solute carrier family 15 member 2)
- ELMO3 (engulfment and cell motility 3)
- THAP11 (THAP domain containing 11)
- MICALL2 (MICAL like 2)
- SCN2A (sodium voltage-gated channel alpha subunit 2)
- A4GALT (alpha 1,4-galactosyltransferase (P1PK blood group))
- PDZD4 (PDZ domain containing 4)
- RCSD1 (RCSD domain containing 1)
- ABCA1 (ATP binding cassette subfamily A member 1)
- BTN3A3 (butyrophilin subfamily 3 member A3)
- SOX8 (SRY-box transcription factor 8)
- TRPC3 (transient receptor potential cation channel subfamily C member 3)
- OAF (out at first homolog)
- ADGRB1 (adhesion G protein-coupled receptor B1)
- MNMIP1 (manchette microtubule inner protein 1)
- ZIC2 (Zic family zinc finger 2)
- CLDN18 (claudin 18)
- ST6GALNAC3 (ST6 N-acetylgalactosaminide alpha-2,6-sialyltransferase 3)
- ACP3 (acid phosphatase 3)
- ZSWIM9 (zinc finger SWIM-type containing 9)
- RUBCN (rubicon autophagy regulator)
- H2AZ2 (H2A.Z variant histone 2)
- MATCAP1 (microtubule associated tyrosine carboxypeptidase 1)
- HYCC1 (hyccin PI4KA lipid kinase complex subunit 1)
- H3C7 (H3 clustered histone 7)
- PPP1R17 (protein phosphatase 1 regulatory subunit 17)
- ZNF607 (zinc finger protein 607)
- DOK1 (docking protein 1)
- TATDN1 (TatD DNase domain containing 1)
- RSL24D1 (ribosomal L24 domain containing 1)
- GDF3 (growth differentiation factor 3)
- CFAP52 (cilia and flagella associated protein 52)
- CLVS1 (clavesin 1)
- CBS (cystathionine beta-synthase)
- MRPS35 (mitochondrial ribosomal protein S35)
- HTR3E (5-hydroxytryptamine receptor 3E)
- DTD1 (D-aminoacyl-tRNA deacylase 1)
- SMTNL2 (smoothelin like 2)
- PCP4L1 (Purkinje cell protein 4 like 1)
- GLI2 (GLI family zinc finger 2)
- ZNF184 (zinc finger protein 184)
- PDE11A (phosphodiesterase 11A)
- RAP1GAP (RAP1 GTPase activating protein)
- NSUN4 (NOP2/Sun RNA methyltransferase 4)
- GAB2 (GRB2 associated binding protein 2)
- GAGE10 (G antigen 10)
- DND1 (DND microRNA-mediated repression inhibitor 1)
- TM2D1 (TM2 domain containing 1)
- LIMS2 (LIM zinc finger domain containing 2)
- NUTM2E (NUT family member 2E)
- PIF1 (PIF1 5'-to-3' DNA helicase)
- SLC6A11 (solute carrier family 6 member 11)
- PHF2 (PHD finger protein 2)
- IFT43 (intraflagellar transport 43)
- KCTD19 (potassium channel tetramerization domain containing 19)
- DPH2 (diphthamide biosynthesis 2)
- ATP10D (ATPase phospholipid transporting 10D (putative))
- NUMBL (NUMB like endocytic adaptor protein)
- PPID (peptidylprolyl isomerase D)
- RHPN1 (rhophilin Rho GTPase binding protein 1)
- FBXO48 (F-box protein 48)
- KCNN3 (potassium calcium-activated channel subfamily N member 3)
- RP2 (RP2 activator of ARL3 GTPase)
- FBLN7 (fibulin 7)
- EXOC8 (exocyst complex component 8)
- ARSD (arylsulfatase D)
- PFKFB1 (6-phosphofructo-2-kinase/fructose-2,6-biphosphatase 1)
- SPR (sepiapterin reductase)
- SESTD1 (SEC14 and spectrin domain containing 1)
- ATAD3A (ATPase family AAA domain containing 3A)
- TIMM8B (translocase of inner mitochondrial membrane 8 homolog B)
- MKX (mohawk homeobox)
- NDUFA7 (NADH:ubiquinone oxidoreductase subunit A7)
- CRIP3 (cysteine rich protein 3)
- DYRK3 (dual specificity tyrosine phosphorylation regulated kinase 3)
- DCP1B (decapping mRNA 1B)
- TRAF5 (TNF receptor associated factor 5)
- ZNF24 (zinc finger protein 24)
- TOP2A (DNA topoisomerase II alpha)
- TBC1D15 (TBC1 domain family member 15)
- TRMT9B (tRNA methyltransferase 9B (putative))
- ATP5F1A (ATP synthase F1 subunit alpha)
- MIS12 (MIS12 kinetochore complex component)
- ADORA2A (adenosine A2a receptor)
- PPM1J (protein phosphatase, Mg2+/Mn2+ dependent 1J)
- ZNF2 (zinc finger protein 2)
- ZNF865 (zinc finger protein 865)
- NT5DC2 (5'-nucleotidase domain containing 2)
- HNRNPA3 (heterogeneous nuclear ribonucleoprotein A3)
- ADIPOR1 (adiponectin receptor 1)
- ECT2 (epithelial cell transforming 2)
- DCTN4 (dynactin subunit 4)
- ZNF260 (zinc finger protein 260)
- AMZ1 (archaelysin family metallopeptidase 1)
- ZMIZ1 (zinc finger MIZ-type containing 1)
- PTBP1 (polypyrimidine tract binding protein 1)
- PPARA (peroxisome proliferator activated receptor alpha)
- EOGT (EGF domain specific O-linked N-acetylglucosamine transferase)
- STK33 (serine/threonine kinase 33)
- FRAT2 (FRAT regulator of Wnt signaling pathway 2)
- FABP5 (fatty acid binding protein 5)
- HDGF (heparin binding growth factor)
- CMPK1 (cytidine/uridine monophosphate kinase 1)
- SUPT4H1 (SPT4 homolog, DSIF elongation factor subunit)
- MARF1 (meiosis regulator and mRNA stability factor 1)
- TIPRL (TOR signaling pathway regulator)
- FBXL19 (F-box and leucine rich repeat protein 19)
- IGFBP6 (insulin like growth factor binding protein 6)
- YPEL2 (yippee like 2)
- JAG1 (jagged canonical Notch ligand 1)
- TELO2 (telomere maintenance 2)
- SKIL (SKI like proto-oncogene)
- CENPA (centromere protein A)
- NFRKB (nuclear factor related to kappaB binding protein)
